Organism: Homo sapiens
Source: Enrichr library RNAseq Automatic GEO Signatures Human
Set type: genes differentially expressed between conditions of a GEO RNA-seq study

Up-regulated or higher (250):
CKAP2L MOB3B DOP1B RHBDL2 CKMT1A KIF11 TNNI2 ATP2A1 UGP2 PRG4 TMEM154 SLC9A7 SHC3 ABCC8 MYL1 MCF2 CERKL MOK MYLK2 CAVIN2 PNMA2 OBP2A TNNT3 WSCD1 HLA-DPB1
LRATD1 MYOZ1 HLA-DMA PRRG1 MPZL2 CXCR4 SULT1A1 HLA-DPA1 TMEM100 EPHA7 PAPPA MYOZ2 COLGALT2 WDR72 GRIK2 PLPP4 CATSPERT TNFSF15 DCAF8L1 RP11-724O16.1 LRRN1 CST5 ZDHHC2 AOX1 FBXL13
ENO3 GPM6B SMOC1 PLCXD3 PKIA ARHGAP18 MAGEC3 CD74 GFAP ATL3 GAPDHP65 NLGN1 CDK15 SNTB2 TAFA2 MYBPC1 SRGN MYOT NRAP HLA-DQB1 ELOVL7 SNX13 NRXN1 RP11-309L24.6 MAGEC2
CPXCR1 BEND7 FZD1 NEB APOBEC2 HABP2 SMARCA1 RAB27A NUP62CL TNMD SPANXB1 PIGW RETREG1 CHST4 MAPK13 AC005795.1 EPCAM MYOM1 SPANXC CDH4 ERCC6L HLA-DRA MYH6 NOG HOXA6
BRIP1 FAM161A ADD2 JPH1 KIF14 PRSS22 SPANXA2 C12orf71 FBP2 MMP3 EHF CPS1 RBFOX1 STEAP1 CMYA5 PVALB TRBJ2-2 TMEM38B CHRDL1 TLR4 ABCB4 ACTN2 CNTN1 HLA-DMB ANO5
PHETA2 SFRP4 CYBRD1 SLC2A4 TRDN ALPL DHFR MYH4 EDNRB ANKRD2 DARS2 CES4A NEMP2 PABPC4L MYH8 TMOD4 SPANXA1 XAGE2 LANCL3 CHAC2 NEU3 NIBAN1 SULT1B1 CEP55 LDOC1
PCSK9 TSPAN12 FGF5 NRCAM HFE CLGN LDB3 TRBV12-4 RP11-231C18.3 SHROOM4 ACTG1P12 ATP10D CENPI CACNA1S XK DHTKD1 CYP24A1 COBL LACTB2 CPPED1 SNCAIP PALM2AKAP2 ABRA OR2B6 CKMT2
MERTK LBR KCNN2 PCDH9 C10orf55 RPL3L FLRT2 ZNF367 CLIP4 MAGEC1 TTN SLC31A2 PPP4R3C SGO2 PGAM2 ALDH1A1 AMPD1 MYH1 ARHGEF9 C12orf75 HECTD2 ASB11 SPANXD THSD7B DPT
PCDH15 ASPM CA2 DHRS7C ITM2A ZC4H2 CRADD EGF ROBO2 HSD3B7 TNNC2 ALDOAP1 FCGR2A CCNB3 SERPINB7 MYEF2 THBS4 MYH2 MLLT3 ACTN3 MBNL3 LCTL STYK1 LMOD2 PYGM
SPNS2 SMYD3 TFCP2L1 SH2D1A TRIM63 MYH16 KIF20B ACTG1P10 OBP2B OCRL ANK3 TAP2 OPN1MW TRMT2B RPS10-NUDT3 RTKN2 FDCSP CPED1 TPMT PDCD1LG2 CREB3L2 PRDM9 FABP3P2 GABRA3 CKM

Down-regulated or lower (250):
A4GALT, AACSP1, AADAC, AADACP1, ABCA7, ABI3, ACSS1, AGR2, ALDOC, ALG1L1P, ALPP, AMELX, AMIGO3, APCDD1, APOD, APOE, ARC, ARHGAP45, ARL14, ARRDC2, ASTN1, ATF3, B4GALNT4, BAHCC1, BAIAP2L2,
BAIAP3, BIRC7, BRSK2, BST2, BTNL9, C1QTNF1, C2, C5AR2, CARD16, CATSPER1, CCL26, CD33, CDH5, CES1, CFH, CILP2, CLEC11A, COL11A2, COL1A1, COL4A2, COL6A1, COL6A2, COXFA4L2, CRIP2, CRTAM,
CRTC1, CSAG1, CSDC2, CST3, CT83, CTD-2108O9.4, CTD-2550O8.5, DACT2, DGAT1, DHRS2, DNAH10, DOCK6, DUOXA1, EBF4, EFNB1, EFS, EGLN3, EGR1, EMID1, EMILIN2, ENG, EPHB6, FABP4, FAM43A, FCHO1,
FGF17, FIBCD1, FKBP10, FRG1CP, FST, FSTL5, FUT3, GAL3ST1, GGT5, GIMAP5, GLIS1, GNGT2, GPR143, GPRC5C, GYPC, HIF3A, HR, HSPA6, HSPB8, HTRA3, ID3, IFI27, IFITM10, IGF2, IGFL1,
IGFL2, IL13RA2, IL20RA, IL2RB, IL32, IL7R, IRF7, IRX2, ISG15, ITGAX, ITIH4, KCNH3, KCNK9, KLK1, KLK3, KLK6, KLK8, KRT17, KRT6A, KRT81, LAMA5, LAMP5, LGALS9, LILRA3, LOXL2,
LPCAT1, LY6E, LY6K, MAGEA2, MAGEA3, MAGEA6, MAGEB2, MAGED4B, MAPK11, MAPK15, MARCHF11, MARCO, MCAM, MDK, MEI1, MEIS3, MGAM, MISP, MLC1, MMP1, MMP7, MROH6, MUC6, NAPRT, NCAM1,
NGFR, NKAIN4, NKD1, NLRP2, NOL4L, NOX4, NTN5, NXPH4, OASL, OLA1P3, OPN4, P3H2, PALM, PAX9, PCED1A, PDGFB, PHLDB1, PLA2G6, PLEKHG4B, PLGLB1, PLXNB2, PLXND1, POTEF, PRAM1, PRAME,
PRF1, PRG2, PRKD2, PSMF1, PTPN7, RASAL3, RBCK1, RCN3, RFLNB, RGCC, RIPK3, RNASE1, ROBO3, RP11-159H3.1, RP11-295K3.1, RP5-1187M17.10, RRBP1, RSPO1, S100P, SAMD14, SAT1, SCARF1, SCARF2, SCEL, SCNN1A,
SCRIB, SCUBE1, SDC2, SELENOM, SERPINB5, SH3TC1, SHC2, SIRPA, SLC22A17, SLC4A11, SLC52A3, SLIT2, SLPI, SMIM10, SMOX, SORBS3, SOX4, SPINT1, SPOCK1, STK32B, STRA6, TBX1, TBX3, TMC6, TMEM145,
TMEM204, TNK2, TNS4, TNXB, TPPP, TREM1, TRIB1, TRIM29, TRPA1, TSHZ2, TSKS, TSPYL5, TUBA3C, TYMP, UBD, VCX, VCX3A, VCX3B, VPS16, YJEFN3, ZDHHC11, ZDHHC11B, ZMAT4, ZNF280A, ZNF287

Gene set: Effect Smyd3 Mda-Mb-231 Breast GSE129268 1
Study: GSE129268
